# linc1354 experiment 80

Organism: Mus musculus
Source: LncRNA2Target, expression changes after lncRNA knockdown or overexpression

Genes that go up (326):
Sync, Svil, Gadd45g, Ncs1, Mylk, Zswim6, Adamts12, Plekhm2, Cd47, Man1c1, Smoc2, Cnn2, Zfp652, Wsb2, Ehd3, Scrn1, Trim16, Nbea, Lrrc75b, Atp6v0d1, Ppbp, Ski, Plin2, Jdp2, Itga11,
Dnaaf9, Mgll, Mmp11, Trim68, Arfgap1, Clba1, Jph2, Ppp4r1l-ps, Filip1l, Ism1, Tnrc18, Tspan2, Tgm2, Thbs4, Piezo2, Crim1, Grina, Col4a1, P3h1, Dctn1, Gask1b, Akt1, Grem2, Vcl, Tinagl1,
Dlgap4, Ankrd29, Tram1l1, Hdac7, Gm20027, Nnmt, H6pd, Lims2, Gpx1, Ccdc102a, Itga5, Col8a2, Kidins220, Abat, Arsg, Myo1d, Sema3f, P4ha3, Itih5, Cep15, Ckap4, Slc27a4, Slc66a2, Serpinb9, Kif26b,
Arl6ip5, Dnajb4, Papss2, Mfap5, Myl9, Acot11, Irx1, Gal3st4, Col5a1, Smarca4, Add1, Fndc3b, Ildr2, Fads3, Smtn, Inhba, Tmem138, Avpr1a, Zmiz1, Acta2, Trnp1, Nrg1, Slit3, St3gal5, Nkx2-3,
Unc5c, Mmp17, Anxa6, Ehd2, Rhobtb1, Txndc16, Lrrc61, Zfhx3, Ets2, Lmod1, Syt11, Pdgfrb, Rhoc, Tgfbr2, Parva, Hck, Plxnb2, Sgms1, Cryab, Slc39a6, Arhgap31, Lipa, Samd14, Or8d1b, Mmp19,
Phldb2, Snx33, Igfbp6, Rab7b, Zswim8, Efnb1, Col4a2, Mgat4b, Bach1, Sun2, Bean1, Mmd, Ephb6, Tbc1d20, Atg7, Rit1, Cd200, Thra, Fbn2, Itga8, Ctso, Sncaip, P4htm, Gm12830, Ehbp1l1,
Angpt4, Tgfb1i1, Fmn1, Loxl2, Dubr, Snai2, Lsp1, Ddah1, Pla2g15, Pygb, Ptprm, Ripor3, Zfp469, Nagk, Tmem65, Scpep1, Tagln, Adamts1, Dpysl3, Pcdhac2, Adam15, Phtf1, Gpr137b, Tmem64, Paxx,
Spsb1, Nox4, Fam114a1, Ecm1, Nucb2, Zeb1, Bmpr2, Nacad, Glipr1, Sbspon, Sema4g, Gstt3, Adra1b, Lrrc17, Fthl17e, Col3a1, Rrbp1, Slc25a45, Clmp, Aebp1, Sh2b3, Igfbp2, Klf6, Lpp, Ano10,
F3, Twist2, Sobp, Anxa5, Cnn1, Tpm2, B630019K06Rik, Myh10, Slc39a3, Galnt16, 1110046J04Rik, Zbed3, P2ry6, Podnl1, A730054J21Rik, Mfhas1, Clec2d, Emcn, Ch25h, Fn1, Ano6, Bmp4, S1pr1, Meis2, Reep5,
F2r, Marchf2, Igf1, Mprip, Cd63, Slc22a15, Ankrd1, Rgl1, Rarres2, 5031439G07Rik, Plekhg4, Tmsb4x, Fstl3, Creb3l2, Wipi1, Csrp1, Selp, Msln, Runx1t1, Itm2a, Rsu1, Ilk, Tnfrsf11b, Pon3, Dhrs3,
Tns1, Ak5, Ccdc80, Dysf, P2rx4, Katnal1, Maob, Smim1, Crispld2, Dkk2, Rep15, Galnt2, Dixdc1, Nipa1, Ccn4, Camk2d, Lxn, Fgfr2, Fam234a, Irag1, Nbl1, Pkd1, Daam2, Trpm4, Septin5,
St3gal2, Kirrel3, Ptprn, Fam89b, Nell2, Npr3, Actn1, Wfikkn1, Itgb5, Actg2, Basp1, Fbxl8, Ext1, Mdfic, Tshz1, Ap3d1, Slc24a3, Iffo2, Erg, Tln1, Ntrk3, Pip5k1a, Zdhhc1, Fbln2, Or4c102,
Anpep, Plce1, Prkg1, Slc44a2, Cdc42ep3, Dennd2b, Capn2, Hdlbp, Dpysl4, Tbx5, Mid2, Me3, Bmp1, Vgll3, Adgre5, Sema4f, Akap13, Gpc6, Atxn7l3, Rbms3, Hbb-y, 5033430I15Rik, Inpp5a, P2ry2, Map3k3,
Ptgfrn

Genes that go down (375):
Ell3, Gab1, Erbb3, Zfp42, Gpd2, Cmss1, Chek1, Rtkn2, Sgo2a, Mcm4, Ankrd10, Cenpu, Rrs1, Arhgef16, H2bc27, Lig1, Riox2, Pou3f1, Slc7a3, Myh14, Msh6, Smagp, Mutyh, Prpsap2, Ttf2,
Timeless, Gpx2, Sap30, Mtfp1, Nap1l1, Hook2, Eme1, Mthfd1l, Rcc1, Set, Qprt, Gpr162, Snhg3, Nr0b1, Prkcz, Pde1b, Tst, Alyref2, Dusp6, Dek, Rasal1, Zfp987, Fancd2, Sp5, Rpa1,
Zcchc10, Tsr1, Supt16, Dhx16, Bmp7, Gemin2, Tsen2, Fanca, Spc24, Hspbap1, Gnl3, Jakmip2, Slc37a1, Cenpm, Lhpp, Asns, Ska1, Rfc5, Ppp1r1a, 2610528J11Rik, Gls2, Smim10l2a, Bcam, Brca2, Gm6462,
Dus3l, Rad51, Exosc5, Dnph1, Exo1, Cldn3, Gcat, Alox12e, Pkp3, Prss8, Pelp1, Rpf2, Rpa2, Trim54, Pim2, Itpk1, Atp1a3, Rrn3, Adi1, Zranb3, Tcf7, Bend3, Cdc50b, Naf1, Cldn4,
Syce2, Ppat, Hsp90aa1, Nop56, Ap1m2, Dut, Ccdc14, Pmf1, AI661453, Dctpp1, Nr6a1, Cacybp, Tinf2, C1qbp, Cripto, Rpl35a, Paics, Ccnb1ip1, Tnk1, Ptma, Uchl3, Slc7a7, Nodal, Mcm10, Krtcap3,
Ptpn2, Ca14, Tmem82, Polr1c, Epop, Arrb2, Gsr, Spint1, Ercc6l, Traip, Wdr73, Urb1, Sirt1, Apoc1, Lsm7, Pdzk1, Wfdc2, Gm6211, Ccdc88c, Pcgf6, Ppp1cc, Sapcd2, Lefty2, Taf7, Smpd4,
Dpy30, Pold3, Orc1, Bcas2, Tfap2c, Tfcp2l1, Ppan, Gldc, Pacsin1, Dis3, Thumpd3, Fkbp4, Trmo, Ung, Eed, Dll3, Hells, Tipin, Alyref, Pou5f1, Ndufaf6, Nup210, Kif18a, Myl7, Cdt1,
Setd4, Terf1, Cdca5, Tesk2, Cdca7, Haus4, Elavl2, Cox7a1, Xrcc5, Fmc1, Exosc2, Ppif, Aqr, Nufip1, Hmga1, Nop58, Tjp3, Nrtn, Oga, Pms1, Bicdl2, Cecr2, Nipsnap1, Mad2l1, Nifk,
Crocc, Ppil1, Acot1, Zfp710, Timm8a1, Uqcc6, Tle4, Mcm2, Pop1, Kcnk1, Rad54b, Recql4, Rcc2, Pole2, Pced1b, Ctcf, Oard1, Mphosph8, Cldn7, Homez, Psmc3ip, Gart, Fkbp5, Wdr5, Slc17a9,
Carnmt1, Bbc3, Slbp, Isy1, Ect2, Amhr2, Nolc1, Sms, Ltb, Msh2, Zfp566, Alg13, Calca, Trh, Rhebl1, Hspe1, Ipo5, Gm5124, Mphosph6, Epcam, Wdr43, AU020206, Rpap1, Rcl1, 3110009E18Rik,
Dbf4, Pprc1, Grhl2, H2az1, Suz12, Tdp2, Npm1, Isyna1, Dyrk3, Fgfbp1, Coil, Sec14l4, Jarid2, Hmgb2, Sinhcaf, Rem2, Alms1, Rpgrip1, Tma16, Mcm7, Rab25, Ctnnal1, Snhg16, Zscan10, Hirip3,
Rcor2, Derl3, Rif1, Dcps, Asf1a, Slc27a2, Necab2, Bspry, Rfc1, Nampt, Ccne1, Exosc7, Gar1, Ints13, Eif2a, Ash2l, Fancl, Bcat1, Hspd1, Cct6a, B9d1, Ppwd1, Xrcc6, Hpn, Siah1b,
Cdh1, Zfp428, Snrpg, Ube2t, Ptges3, Crybg2, Grb7, Pla1a, Tada2a, Large2, Dna2, Nme3, Rbpms2, Mthfd1, Ifrd2, Polr2h, Slc68a1, Psat1, Dhodh, Chchd10, Psip1, Sall4, Bccip, Setx, Sigirr,
Gemin6, Bdh1, Ran, Epha1, Cenps, Myl3, Hat1, Proc, Plekhf2, Tcfl5, Sptbn2, Elf3, Mnd1, Zfp985, Mrpl15, Shmt1, Rrp15, Dnmt3b, Lypd6b, Tdh, Orc5, Gemin5, Mcm3, Rnps1, Zmym1,
Ap3b2, Sfn, Slc35f2, Lsm4, Grtp1, Fgd2, Zfp473, Mapk8ip2, Rragb, Ddx20, Plk5, Ahcy, Fam169a, Ckmt1, Psmg1, Mtf2, Ppid, C230098O21Rik, Kdf1, Slc16a11, Vstm2l, Dnajc21, Ipmk, Camsap3, B4galnt4
